Differentially Post Knock Lincdusp26 GSE101342 1
Homo sapiens, Enrichr library RNAseq Automatic GEO Signatures Human

Study: GSE101342
Set type: genes differentially expressed between conditions of a GEO RNA-seq study

Up-regulated or higher (250):
CAPZA1, ITPRID2, EIF3D, SGO1, CDK1, MINDY3, ETHE1, MAP1LC3B, MAK16, ARFGEF3, EGR1, ZNF823, ANXA1, GTPBP4, ZNF271P, ZNF441, SYNJ1, BMF, UTP6, FLNA, DDX21, KITLG, FOSB, MFSD6, BLTP3A,
KCNIP4, SLC38A2, ZNF468, CYP3A43, ESCO2, TTF1, LIN54, ITGA2, TEC, MPHOSPH10, SF3B6, PLA2G2F, PIGA, CLIC1, CTR9, ABI1, COTL1, CTAGE4, PON2, MBOAT1, GSKIP, ZBTB5, VCPKMT, MGST2, ARL5B,
SLC35C1, GBP3, S100A10, PSENEN, HAUS3, SGPP1, HES1, ZNF562, GCH1, EFNB2, ARHGEF28, B4GALT1, GTF2A2, SLC1A5, MIER3, PYROXD1, LRRC8A, THUMPD1, LRRFIP1, ACOT9, RP11-449H3.3, NARS1, MTMR2, CPEB4, CASP9,
PI4K2A, SMG1, SLC43A2, VPS4B, TOMM70, INPP1, LIPH, PGM2, TSC22D2, RABGGTB, CD55, NAPG, GDA, RBM12B, DYNLT3, TTC9, PXK, ZNF770, SNRNP200, ELOA, YIF1A, MCOLN1, TARS1, GTF3C4, NUP50,
ZC3HAV1, STOM, NFXL1, UGCG, SF3B2, LYSET, ZC3H15, EIF5A2, SPOPL, RAET1L, SON, BCL10, ARRDC4, PPP4R2, CHMP2B, SDCBP2, EMC2, KLF10, CYTH1, PVR, OSBPL11, FURIN, GEM, BCL2L15, FKBP14,
UTP11, GLO1, KRT18, CASP8, ATF3, ESAM, GARS1, ZNF28, CDK11B, KLF3, RAD54L2, SBDSP1, CHAC1, AP1AR, TXNIP, STYX, EAF2, SUPT6H, NAP1L5, VPS37A, AHNAK, FMR1, LMNA, CEP97, LEO1,
USP10, SERPINB5, SECISBP2L, DNAJC2, NFE2L2, PAK1IP1, TRMT6, PPP2R1B, HSPA14, MORF4L1, PARP2, TMEM68, HR, AHR, MTNAP1, ALOXE3, TNFRSF12A, FAM50A, BAG4, ATP6V1G1, DDX52, WDR75, PIKFYVE, TNFAIP1, RAD17P1,
MTFR2, WDR3, DCUN1D3, ZYX, PARD6B, PHAF1, ZNF267, DUSP5, BRIX1, SDC4, SGMS2, COG1, NUMBL, NUP58, CD274, MTMR9, NAB1, PSAT1, AKIRIN2, TMEM45B, SMCHD1, TRNAU1AP, NPHP3-ACAD11, UBE2FP3, CEBPZ,
ZNFX1, SLC49A4, KCTD9, SPTY2D1, MLF1, SEMA4G, EIF5B, AP1M2, NUFIP2, MYO6, MIGA1, ARCN1, EZR, PSMC2, NR4A1, IER2, SLC38A1, PHTF2, SRP54, KLF5, KDSR, SMC3, PPP3CA, FASTKD3, KATNA1,
DIS3, MMP1, SLC25A25, PPP1R11, TOPORS, EPHA2, ZBTB43, LRRC58, RHOF, ATP6V1C1, VASP, SBDS, EMP1, ITPRIP, ACTR2, YARS1, ERI1, MTF1, ATOX1, HRH1, LIF, SOCS4, KCNK1, STAT3, ADGRE5

Down-regulated or lower (250):
ABHD6, ACOT13, ACVR2A, ACYP2, ADD1, ADGRA3, AGAP1, AIG1, ANAPC16, ANKRD9, ANKS1A, ANO10, APBB2, APMAP, APOBR, APP, ARHGAP33, ARHGEF10L, ARID2, ARPIN, ASNS, ASPSCR1, ATF2, ATG16L2, ATG7,
ATP2C1, AUH, AVEN, B9D1, BBX, BCKDHB, BCR, BDH1, BIRC6, BRME1, C1orf159, C1RL, CAPN5, CAPN9, CARF, CARMIL3, CCDC144NL, CCDC183, CCDC91, CD99L2, CDK10, CDK17, CEP70, CEP85, CHD6,
CHST14, CMC4, COPG2, CTSC, CYFIP1, DDIT4L, DHCR7, DHRS1, DHRSX, DNAH1, DNAJC1, DNM2, DNPH1, DOC2A, DOCK1, DPF3, DPY19L1, DRC8, DROSHA, ECI2, EEF1D, EFCAB11, EFHC2, ENG, EVA1A,
EXOC4, EXOC6, EXT2, FAM117A, FAM186B, FAM229A, FBXL17, FCAMR, FDFT1, FGD4, FGGY, FHIT, FMNL2, FUT8, GALNT10, GALNT12, GBE1, GMDS, GOLGA2P10, GOLGA2P7, GPCPD1, GPR39, GSTK1, GTF2IRD1, HADHB,
HAGHL, HIVEP2, HLCS, IDH2, IDUA, IFT122, IFT38, ING4, INPP5K, IQSEC2, ITFG1, JARID2, KANK1, KCNQ1, KIF7, KLHDC9, LAMB2, LHPP, LLGL2, LPIN1, LRIG1, LSS, MAP2K4, MAP4, MAPKAP1,
MASP2, MCF2L, MGAT5, MICAL2, MLLT6, MMAB, MSRA, MTURN, MVD, MYB, MYL5, MYRIP, NAGLU, NCK2, NCOA1, NDST1, NDUFA10, NR1D2, NUDT16, NUTF2, OS9, OTULINL, PACSIN1, PANO1, PAPLN,
PARP11, PARP3, PC, PCED1A, PCMTD1, PCSK9, PCYOX1, PCYT2, PDIA6, PDK3, PGAP3, PHF19, PHF21A, PHF8, PI4KA, PIK3CB, PLA2G3, PLD1, PLEKHA2, PLIN4, POLA1, POLL, PPARG, PREX1, PRKCZ,
PRMT2, PRR15L, PTPRF, PXYLP1, RASSF10, RCL1, RECQL5, REPIN1, REPS2, RETNLB, RHOBTB3, RIC8B, RNF130, RP11-1023L17.1, RP11-392E22.9, RPS6KA2, RTN1, RTN4RL1, RXRA, SCD, SCRN2, SEL1L3, SEMA3G, SERGEF, SFXN5,
SGSM2, SLC1A1, SLC35D4, SLC39A5, SLC3A1, SLC9C1, SMARCA2, SMG6, SNORC, SNTA1, SOCS6, SOS1, SPHK2, SPIDR, ST3GAL2, STARD7, STAU2, STIM2, SUMO3, SUSD1, SYT17, TBC1D3L, TEF, TFDP2, TMEM117,
TMEM141, TMEM39B, TPST2, TRAPPC9, TRIM27, TRIM66, TRPM3, TSPAN9, TSPOAP1, UBASH3B, UBE2G2, UXS1, VEGFB, VPS13A, VTI1A, WARS2, WDR35, WDR70, WNT11, ZKSCAN2, ZMYM3, ZNF107, ZNF215, ZNF32, ZNF652
